Gene set: K562 MERCAPTOPURINE 10UM 24H
Species: Homo sapiens
Database: Enrichr library Sciplex Drug Perturbation Signatures 2025
Set type: genes differentially expressed after treatment with a drug or compound
Resource: https://jaspar.elixir.no/

Up-regulated or higher (500):
AARS1, ABCA8, ABCC1, ABHD2, ABI1, ACAP2, ACSM3, ACTR3C, ACVR1, ADAM10, ADGRV1, AFF1, AFF4, AGAP1, AGO3, AGO4, AGPAT3, AMFR, ANAPC16, ANGPT1, ANKFY1, ANKIB1, ANKRD10, ANKRD17, ANO10,
AP1G1, AP3B1, APPBP2, APTX, AREG, ARHGAP35, ARHGAP6, ARID4B, ASXL2, ATF5, ATF7IP, ATF7IP2, ATM, ATOSA, ATP11B, ATP2A3, ATP6V1C1, ATXN2, ATXN7L1, B3GALNT2, BABAM2, BAG4, BANP, BCAS3, BCL2L2-PABPN1,
BIRC6, BMPR1A, BMPR2, BPTF, BRINP3, BRIP1, BRWD1, BSDC1, CACUL1, CAPZB, CBFA2T2, CCAR1, CCDC32, CCDC6, CCDC62, CCDC91, CCNY, CD58, CD84, CDC27, CDC42SE2, CDK19, CDK5RAP2, CFAP161, CFAP70,
CFLAR, CHD6, CHPT1, CLINT1, CLIP1, CNOT4, CNST, CNTNAP2, COG5, COLGALT2, COMMD1, COMMD10, COP1, COPA, CPPED1, CRADD, CRK, CRTC1, CUL5, CUX1, CYP20A1, CYTH1, DCAF10, DCAF6, DCAF7,
DCBLD2, DCP1A, DCUN1D1, DDHD2, DDX60L, DEAF1, DECR1, DENND4A, DENND4C, DERA, DIDO1, DNAAF9, DNAJC9, DNM1L, DOCK11, DPH6, DPY19L3, DRAM1, DSCAM, DST, DYRK1A, EDEM3, EIF2AK1, EIF2S2, EIF4G3,
ELAPOR2, ELF2, ELOF1, ENSA, EP300, EPB41, EPC2, EPS15, EXD3, EXOC6, F2R, FAM133B, FAM13B, FAM184A, FAM20B, FAT1, FAXDC2, FBXL20, FBXO22, FCHO2, FER, FN1, FNBP4, FOXK2, FOXO3,
FRS2, FRYL, FYB1, GABRA3, GABRE, GALM, GALNT5, GANAB, GARRE1, GDI2, GDNF, GFPT1, GIT2, GLG1, GNAI3, GNAQ, GOLGA3, GPATCH8, GPBP1L1, GPC5, GPCPD1, GPR75-ASB3, GTF2IRD2B, GTF3C1, GTF3C4,
GTPBP2, H2BC15, HADHB, HEATR5B, HECTD4, HERC1, HERC4, ICE2, IP6K1, JARID2, JUP, KANSL1, KAT6B, KBTBD2, KCNMB3, KDM3B, KDM5B, KIAA0232, KIAA1328, KLC4, KLHL24, KMT5B, KPNA6, KRCC1, LARP1B,
LASP1, LIMS1, LMNA, LRBA, LRIG2, LRP10, LRP12, LRRC8B, LSR, LTBP1, MAN1A1, MAP3K20, MAP3K5, MAPRE2, MAPRE3, MARK4, MAU2, MBD5, MBNL2, MBTD1, MECP2, MED13, MED15, MEF2C, MFSD11,
MFSD2B, MICAL2, MICU1, MIER1, MKLN1, MLLT6, MMP12, MOB1B, MORC2, MTHFD2L, MYO16, MYO18B, MYO3B, MZF1, N4BP2, N4BP2L2, NBR1, NCOA4, NCOA6, NDUFS8, NEDD4, NEK7, NFATC3, NFU1, NLRP1,
NOL4L, NOSTRIN, NPC1, NPLOC4, NR2C1, NSUN4, NUFIP2, NUMA1, NUMB, NVL, OGA, OR2AT4, ORAI2, OSBPL8, OSBPL9, P2RX1, PAFAH1B1, PAN3, PARD3, PARD3B, PCBP2, PCMT1, PCMTD1, PCNT, PDAP1,
PDE4D, PDLIM7, PDS5A, PDXDC1, PHACTR4, PHF21A, PHF3, PIAS1, PIK3CB, PKN2, PLCL1, PLD3, PLEKHA5, PMEPA1, POGZ, POLN, PPCDC, PPIG, PPIL4, PPM1E, PPP1R12A, PPP1R13L, PPP2R5C, PPP3CA, PPP6R3,
PRAME, PRKCB, PRKCI, PRKCSH, PRKRIP1, PRPSAP1, PSEN1, PTBP1, PTH2R, PTK2, PTPN4, R3HDM2, RAB10, RAB1A, RAB27B, RAB6A, RABEP1, RABGAP1, RABGAP1L, RAD21, RAP1A, RAPGEF2, RAPGEF5, RARS2, RB1,
RB1CC1, RBL2, RBM33, RBM39, RBM41, RC3H1, RERE, RESF1, RFX7, RGS20, RICTOR, RILPL1, RNASE1, RNF111, RNF130, RNF168, RNF214, ROCK1, ROCK2, RPL11, RPL12, RPL13A, RPS29, RPS6KA3, RPS6KC1,
RPS9, RSRP1, RUFY2, RUNX1, RYBP, SCAF11, SCAND3, SEC24A, SEC24B, SEC31A, SEM1, SESN3, SETD5, SFPQ, SH3BGRL, SHLD1, SLA2, SLC25A13, SLC30A5, SLC35F5, SLC38A2, SLC44A5, SLCO2B1, SLTM, SMARCC1,
SMCHD1, SMG5, SMURF1, SNX14, SNX2, SNX6, SNX9, SOCS5, SOD2, SOX6, SPACA6, SPATS2, SPECC1, SPG11, SPPL2A, SPRED2, SPTA1, SPTBN1, SQSTM1, SS18, SSH2, ST3GAL2, ST3GAL3, ST6GAL1, ST8SIA6,
STAG2, STAT5B, STAU1, STX5, STXBP5, SUMF1, SUMO2, SYNGAP1, TANC2, TAOK3, TAPBP, TASOR, TBC1D8, TBK1, TCEA1, TCF12, TEC, TENM1, TENT2, TERF2IP, TEX9, TFPI, TIMM29, TLK1, TLK2,
TM9SF3, TMEM117, TMEM135, TMEM165, TMEM217, TMEM65, TNRC18, TNRC6B, TPGS2, TRA2A, TRAK1, TRANK1, TRIM24, TRIM33, TRIM38, TRIP4, TRNAU1AP, TRPM7, TRPS1, TTC1, TTC28, TTC3, TUT4, TXK, UBE3C,
UBE4B, UBR1, UBR3, UHMK1, UPF3B, USP15, USP3, USP34, USP47, USP48, USP49, VAMP2, VCL, VPS13D, VPS39, VWCE, VWDE, WAC, WNT5B, WRN, XIAP, XRN1, YLPM1, YTHDF3, ZBTB20,
ZCCHC7, ZER1, ZFAND3, ZFAND6, ZFAT, ZFC3H1, ZFPM1, ZFPM2, ZFYVE1, ZMYND8, ZNF100, ZNF195, ZNF207, ZNF292, ZNF43, ZNF451, ZNF609, ZNF638, ZNF652, ZNF789, ZNF804B, ZNF846, ZRANB2, ZSWIM6, ZZZ3

Down-regulated or lower (500):
VPS13A, MCU, RBM28, SLC25A21, NSUN2, FAF2, RABL6, TGFBR3, HMGA1, EIF3I, DNAJC1, AK2, PIBF1, KPNB1, P4HB, CLIC2, HMBOX1, RIPOR3, SLC7A5, PNPT1, SCLT1, HYOU1, NCOA7, MKI67, LUZP1,
DNAJC6, LIN9, NARS2, FGF13, RRM1, CPED1, NOP58, PRKCA, SLC20A1, SEMA4B, GALNT12, PRRC2B, PPARD, DNMT3B, CEP85L, PKIB, RAB11FIP1, STRN3, UBA2, HM13, BMS1, GNB1, RNF24, GAPVD1, RAB27A,
RPL10A, LYN, CMTR1, STIP1, SLC27A5, MTCL2, DNM2, KMT2A, MRTO4, TFRC, E2F3, RTN4, LONP1, DYNC1H1, MUSK, IMMP2L, UBL4A, RRAS2, PSME4, IKBIP, EIF3B, SCFD2, NEMF, SBF2, MVD,
HMMR, HNRNPU, PSMD14, SMAP2, DTL, UBAC1, CERS6, TUBB, EXOC4, ASPM, LTBP4, FDFT1, GNA12, PTBP3, MTHFD1L, CARD11, SGMS1, AAK1, CCNI, ACACA, SRRM2, MYO1D, STK24, PARP1, NUP214,
THRB, TANGO6, CD2AP, CCT3, LDHA, GSE1, FAM178B, SRPK2, ENO1, PRKDC, TPR, SNRPA, PTPRJ, UBR4, RPL23, NFATC2, PDIA4, CEP350, DDX17, CAPNS1, KSR1, PTPRA, IQGAP2, TNIK, UBA6,
U2SURP, DSG2, ADCY8, CMSS1, TAC4, DRC8, LDLR, XRCC4, CMTM4, PARP4, RANBP2, SLMAP, NFX1, EGLN1, UBE2E1, FHIT, TMEM120B, PCDH9, DCAKD, HOOK2, COA1, PAICS, HSPA9, GGT7, PITPNB,
SNX29, CTDSPL2, PPM1G, HBG1, LOC112694756, ACBD6, SORCS1, PLIN4, TOP2A, XRCC2, SMC6, PDCD11, RRP1B, MZT2A, VPS13B, XPR1, BRI3BP, HCFC1, HSP90AA1, CCDC57, NDUFAF2, NUP210, LRPPRC, LIN28B, PUS7,
NLK, EIF4B, UBR5, GMDS, CFH, YIF1B, MACF1, ATAD5, MAN1A2, DNAJC5, TPI1, SCAP, WWC2, ACLY, NUP54, CDC45, XRCC5, GAPDH, RAB31, MPZL1, MED12, TPM3, VIM, SRRM1, XYLB,
GCLM, ELOVL5, NOL9, FLNC, GAN, GMPR, IGF2BP3, HNRNPD, REV3L, NFIA, ARHGAP21, NCALD, NUP160, DDX10, RPS11, MTDH, CAB39, POLH, MAP4K4, FBXO42, CENPE, PITPNA, AK1, PRKAR1B, CHCHD3,
WT1, RPL8, NR2F2, CANX, FANCA, THADA, FLNA, CHST11, MARCHF6, OGDH, SORT1, EIF5B, EFTUD2, SLC6A6, TCP1, BAZ1B, KIF13A, PCSK6, ASCC3, PKP4, TASOR2, PARK7, UBE2N, SMYD3, SUSD6,
ALDH1A2, EIF4G1, DCHS2, GTF2IRD1, CRKL, SH2B3, SLC39A11, RBFOX2, TGFBR1, PTP4A2, PTPN7, FANCD2, TRIM27, DNA2, GFM1, AIG1, KCTD20, AHI1, FAF1, PUM3, PPARGC1B, MMS22L, POLE, MAP2K1, STON2,
MGAT5, GABRG3, HBS1L, ABL1, POLA2, ETNK1, SMARCA4, NRDC, CDCA2, NASP, CNKSR3, PSMA1, ATP5MC3, AFDN, SFI1, RTN3, ANK1, ADAMTS3, CCDC88A, TMEM209, KIF4A, TELO2, NMU, XPO6, EIF3H,
PDE4DIP, BCL2L1, PHF14, HIPK3, KCNQ5, SQLE, SLC1A5, KIAA1958, ZNRF3, CKAP5, TET3, PRELID2, FASN, CDKAL1, MOB3B, FDPS, RBM15, SRMS, OXCT1, PDIA6, NAP1L1, SCD, NCAM2, SAMD4A, PELI1,
AHDC1, ESRRB, SERBP1, TTC7B, MKNK2, PLEC, FARS2, HEATR1, CALR, USP6NL, MED13L, MARCHF3, DHX9, ADAM9, DMD, IQGAP1, TBC1D14, UBE2L3, NOC2L, IPO7, ACTR3B, ANAPC5, STRBP, HDLBP, COX5A,
EIF3M, TRAPPC9, UBE2G2, HSP90B1, CENPF, ADARB1, GBE1, PRR16, EEFSEC, RBL1, PHB2, NBAS, PRRC2C, PPA1, SFTPA2, POTEF, POLE2, FBXL13, SMIM44, RPTOR, NEBL, CDC14A, RUVBL2, ELP4, SLC2A3,
PKM, PEX14, RPLP0, DHCR24, VWA8, RPL38, XPO1, INSIG1, SCAI, ACSL3, ADAMTSL4, ZC3HAV1, SET, TIMP1, OSBPL3, ABCC4, BBX, HBE1, ITPR1, TNRC6A, HSPA5, LONP2, FAM135A, CORO2A, UTP20,
LRIF1, ECE1, OLA1, WDR45, RHOT1, EIF2B3, YES1, DIAPH1, UTP14A, PGK1, MRPS25, WDR4, TMEM273, FLNB, USO1, KAZN, POM121, PDIA3, MAP4, SCN9A, TBC1D4, OSBPL6, ACTN4, DHCR7, RBMX,
BRIX1, LAPTM4B, NGLY1, SSBP2, SAMSN1, SEPTIN11, AFG2A, PA2G4, AP2A1, NSD1, PLEKHM2, ELP6, ANTXR2, SIPA1L3, FAM120A, TWSG1, TSC22D2, KIF2A, SUPT3H, LBR, HSP90AB1, URB1, SACK1A, TPX2, KLHDC10,
ATP2A2, R3HDM1, SND1, SRPK1, POLR1B, UCK2, STIL, GDA, ACTN1, RPLP2, TFCP2, RHOH, KHSRP, AMOTL1, IPMK, HPCAL1, HLCS, MAML2, CDC42BPA, BSG, CHD4, ASH2L, RAD51B, POM121C, NDC1,
PSMD1, NSD2, RPLP1, ABCC5, EZR, DDX56, NUP205, ITFG1, MDN1, RALY, GPHN, P4HA1, RPS19, MACROD1, CBX5, DDX50, PPIB, KNL1, ADAMTS14, TSEN2, TGFB1, RPAP1, DGCR2, AKAP11, PRPF38B
